Gene set: BRD-K66296774_-666_MCF7_24.0_h_10.0_um
Species: Homo sapiens
Database: Harmonizome dataset LINCS L1000 CMAP Signatures of Differentially Expressed Genes for Small Molecules
Set type: small molecule perturbation
Association: gene-small molecule associations by differential expression of gene following small molecule perturbation
Measurement: gene expression by L1000 assay

Increased expression (64):
- 1060P11.3
- AHNAK (AHNAK nucleoprotein)
- AREG (amphiregulin)
- ATP6V1D (ATPase H+ transporting V1 subunit D)
- BCL6 (BCL6 transcription repressor)
- CD59 (CD59 molecule (CD59 blood group))
- CDKN1A (cyclin dependent kinase inhibitor 1A)
- CEACAM6 (CEA cell adhesion molecule 6)
- CST1 (cystatin SN)
- CXCR4 (C-X-C motif chemokine receptor 4)
- DDIT4 (DNA damage inducible transcript 4)
- DDR1 (discoidin domain receptor tyrosine kinase 1)
- DHCR24 (24-dehydrocholesterol reductase)
- DUSP1 (dual specificity phosphatase 1)
- DUSP4 (dual specificity phosphatase 4)
- EZR (ezrin)
- FASN (fatty acid synthase)
- FDFT1 (farnesyl-diphosphate farnesyltransferase 1)
- FDPS (farnesyl diphosphate synthase)
- GSN (gelsolin)
- H1-2 (H1.2 linker histone, cluster member)
- H2AC6 (H2A clustered histone 6)
- H2BC21 (H2B clustered histone 21)
- HMGCS1 (3-hydroxy-3-methylglutaryl-CoA synthase 1)
- HTATIP2 (HIV-1 Tat interactive protein 2)
- IDI1 (isopentenyl-diphosphate delta isomerase 1)
- IER3 (immediate early response 3)
- IFI27 (interferon alpha inducible protein 27)
- ITGA3 (integrin subunit alpha 3)
- ITM2B (integral membrane protein 2B)
- JUND (JunD proto-oncogene, AP-1 transcription factor subunit)
- KLF6 (KLF transcription factor 6)
- LDLR (low density lipoprotein receptor)
- LSS (lanosterol synthase)
- LTF (lactotransferrin)
- LYPD3 (LY6/PLAUR domain containing 3)
- MINDY1 (MINDY lysine 48 deubiquitinase 1)
- MLPH (melanophilin)
- MSMO1 (methylsterol monooxygenase 1)
- MVP (major vault protein)
- NOTCH3 (notch receptor 3)
- PDZK1 (PDZ domain containing 1)
- PERP (p53 apoptosis effector related to PMP22)
- PGGHG (protein-glucosylgalactosylhydroxylysine glucosidase)
- PSD3 (pleckstrin and Sec7 domain containing 3)
- RAP1GAP (RAP1 GTPase activating protein)
- RGCC (regulator of cell cycle)
- RHOA (ras homolog family member A)
- RHOB (ras homolog family member B)
- SCD (stearoyl-CoA desaturase)
- SELENBP1 (selenium binding protein 1)
- ST6GALNAC2 (ST6 N-acetylgalactosaminide alpha-2,6-sialyltransferase 2)
- TBC1D9 (TBC1 domain family member 9)
- TCN1 (transcobalamin 1)
- TCTA (T cell leukemia translocation altered)
- TPM4 (tropomyosin 4)
- TRIB2 (tribbles pseudokinase 2)
- TSC22D3 (TSC22 domain family member 3)
- TSKU (tsukushi, small leucine rich proteoglycan)
- TSPAN13 (tetraspanin 13)
- TTC39A (tetratricopeptide repeat domain 39A)
- TUBB2A (tubulin beta 2A class IIa)
- TXNIP (thioredoxin interacting protein)
- YPEL5 (yippee like 5)

Decreased expression (45):
ADD3, ADGRA3, ASCL1, ASRGL1, BTG3, CCNA2, CDK6, CPE, DSCC1, DTL, EPCAM, FABP1, FANCI, GALNT3, GPRASP1, H4C3, HEBP1, IGF1, IL1R1, ITM2A, KIF15, KIF18B, LSM6, MATN2, MCM10,
MT1E, MT1F, MT1M, NUCKS1, OGN, PAK1IP1, PDGFD, PDSS1, PLK1, PLPBP, POLE2, RFC5, RPIA, SLC26A2, SORD, TOP2A, TSPAN7, TYMS, UBE2E3, WWTR1
